Set: CRCGN017_MCF10A.WT.HP_24H:C05
Species: Homo sapiens
Database: Harmonizome dataset Carcinogenome Chemical Perturbation Carcinogenicity Signatures
Description: leflunomide 33.33 um perturbation at 24 h in MCF10A.WT.HP (Carcinogenome)
Set type: small molecule perturbation
Association: gene-small molecule perturbation associations by differential expression of gene following small molecule perturbation
Measurement: gene expression by L1000 assay

Increased expression (30):
- PTGS2 (prostaglandin-endoperoxide synthase 2)
- ANO1 (anoctamin 1)
- CASP2 (caspase 2)
- MNAT1 (MNAT1 component of CDK activating kinase)
- KLHL21 (kelch like family member 21)
- WIF1 (Wnt inhibitory factor 1)
- GPER1 (G protein-coupled estrogen receptor 1)
- HMGA2 (high mobility group AT-hook 2)
- ABCC5 (ATP binding cassette subfamily C member 5)
- RRS1 (regulator of ribosome synthesis 1)
- MYLK (myosin light chain kinase)
- ECD (ecdysoneless cell cycle regulator)
- SSBP2 (single stranded DNA binding protein 2)
- EREG (epiregulin)
- MSRA (methionine sulfoxide reductase A)
- SUMF2 (sulfatase modifying factor 2)
- SNAP25 (synaptosome associated protein 25)
- SPRY2 (sprouty RTK signaling antagonist 2)
- TIPARP (TCDD inducible poly(ADP-ribose) polymerase)
- REV1 (REV1 DNA directed polymerase)
- DHRS2 (dehydrogenase/reductase 2)
- SNTB2 (syntrophin beta 2)
- SFRP1 (secreted frizzled related protein 1)
- TBL1XR1 (TBL1X/Y related 1)
- MAP4K3 (mitogen-activated protein kinase kinase kinase kinase 3)
- NSMAF (neutral sphingomyelinase activation associated factor)
- ACAA1 (acetyl-CoA acyltransferase 1)
- OSMR (oncostatin M receptor)
- CEP170 (centrosomal protein 170)
- EMC2 (ER membrane protein complex subunit 2)

Decreased expression (39):
DHRS7 CYCS GADD45B GNAS MRPS16 SORBS3 ETFB ATF5 PCCB PRPF4 S100A8 VDAC1 PLP2 MSMO1 SLC2A6 RALGDS ANXA2 ATP5F1E RPL38 SGK1 NDUFA13 TES ATP5PO EMC3 HSPA8
SLC50A1 NDUFB7 ASCC1 TTLL1 RFXANK USB1 SSR4 DNAJB2 ADGRE5 UQCR10 COX8A HSD17B10 STUB1 TIMM8B
